Telcagepant
Homo sapiens, Enrichr library LINCS L1000 Chem Pert Consensus Sigs

Set type: genes differentially expressed after treatment with a drug or compound
Resource: https://maayanlab.cloud/sigcom-lincs/#/Download

Up-regulated or higher (245):
A2M, ABAT, ABCA5, ABCB1, ABCC5, ABLIM1, ACD, ACE2, ACLY, ADAM19, AGR2, AHCY, AK4, AKT3, ALCAM, ALDH1A1, ALDH1A2, ALDH1A3, AMACR, ANXA5, ANXA6, APBB2, ASCL1, ASRGL1, ATP5MC2,
ATP6V1D, AURKA, BAG2, BBOX1, BIK, CAMK2N1, CARHSP1, CAST, CCNB1IP1, CD200, CD59, CD8A, CDCA4, CDH2, CFI, CIAO3, CLCA1, CLEC11A, CLTB, CNN3, COBL, COCH, COL9A2, COMMD4, COPE,
COTL1, COX6B1, CREB3L2, CRYL1, CST3, CXCL1, CXCL12, CXCL2, CXCL3, CXCL5, CXCL6, CYFIP1, DACH1, DCXR, DEFA5, DEFA6, DHRS7, DIO2, DMAC2L, DNMBP, DPY19L1, DRC9, EAPP, EEF1D, EFCAB11,
EIF4A3, EIF4B, EIF5A, ELF3, ELK3, ENPP2, EPHB2, ERGIC3, ESD, F3, FABP7, FERMT2, FGF13, FOLR1, GABRP, GLB1L2, GOLGA8A, GPR137B, GREB1, GRIA2, GSTO1, GSTZ1, HAUS4, HDGFL3, HES1,
HIGD2A, HMMR, ID3, IDH2, IGFBP2, IGFBP5, IGFBP6, INPP4B, IQGAP2, ISG20, ITGAE, JAM3, KCNJ16, KCNJ2, KIF5C, KLK10, KRT6A, KYAT3, LAMC2, LAPTM4B, LCK, LCN2, LGALS1, LSM2, LYPLA1,
MAL, MAP2K6, MCTS1, MGAM, MGST3, MOCS2, MT1E, MT1F, MT1H, MT1HL1, MXRA7, MYO5C, NAB1, NDRG2, NDUFS4, NEBL, NEDD8, NETO2, NKX3-1, NPC2, NPM1, NRCAM, NT5E, OLFM4, OXA1L,
PAK1, PAMR1, PCK1, PCOLCE2, PCP4, PDZK1IP1, PEG3, PFDN5, PFN2, PGAM1, PHLDA1, PID1, PKIG, PKM, PLAGL1, PLEKHB1, PLK1, PLPPR1, POLR1D, PRKD3, PRMT1, PROM1, PRR16, PUF60, QPCT,
R3HDM4, RAB11FIP2, RAB4A, RAP2A, RARRES1, RASGRP1, RBM3, RBP1, REG1A, REG3A, RGS17, RNF167, RPA3, RPL26L1, RPL36, RPL39L, RPS26, RTL8C, RUBCNL, S100A10, S100P, SATB2, SCML1, SCN3A, SERPINA1,
SERPINA3, SERPINB6, SFN, SH3GLB2, SLC17A3, SLC25A14, SLC39A4, SLC6A14, SMAGP, SMARCA1, SMPDL3A, SNX11, SPINK4, SPOCK1, SPTBN1, SPTSSA, SRC, SRPX2, STC1, STIMATE, STXBP2, TARBP1, TARP, TBXA2R, TCEAL1,
TCF7L2, TCTN1, TEX10, TF, TGFBI, TIMM9, TKT, TMEM47, TMSB15A, TMX4, TNC, TPM4, TRAF5, TRMT2B, TSPAN4, TSPAN5, VCAN, VDAC1, WASHC3, WFS1

Down-regulated or lower (243):
ABCA3, ACADVL, ADARB1, ADIPOR2, AEBP1, ALDH3A2, ANOS1, AQP3, AQP8, ARNT2, ASPN, ASS1, BANK1, BCAM, BCAP31, BCAT2, BGN, BHLHE41, BID, BLVRB, BSDC1, BST2, BTG2, BUD23, C2CD5,
CA11, CALCRL, CAMP, CASP2, CASP8, CCNB1, CD22, CD40, CD55, CD9, CDH11, CDV3, CELSR1, CES1, CES3, CFD, CHAC1, CHGB, CHI3L1, CLIP2, COL14A1, COL16A1, COL3A1, COL5A2, COLEC12,
COPS5, COQ8A, CPT1A, CSRP1, CTBP2, CTSD, CTSK, CTSZ, CXCL14, CYP2A6, CYTL1, DAPK1, DCN, DDX3Y, DEGS1, DENND1B, DHRS2, DLD, DNAJA3, DOCK9, DPP4, ECH1, EDEM1, EFS, EIF1AY,
EIF5, ELN, ENOPH1, ESF1, EXT1, FAM13A, FASTKD5, FBLN1, FBXL12, FES, FGFR2, FKBP4, FLII, FLRT2, FTH1, FUT1, G0S2, GADD45A, GCG, GLRB, GNA15, GUSB, HBB, HBP1, HIP1,
HLA-DPB1, HMGN3, HNRNPH3, HOXC10, HSD17B2, IPO13, IRAK1, ITGAM, ITGB2, JOSD1, KAZN, KCTD12, KDM5D, KLF13, L1CAM, LAMB3, LAMP5, LPCAT4, LRP5, LRRC15, LUM, LY6E, LYZ, MAST2, MB,
MCOLN1, MECOM, MEST, MMP13, MN1, MRC2, MTA1, MTRR, MX1, MX2, MXI1, MYH10, MYLK, MYO10, NADK, NBPF10, NELL2, NFATC3, NIT1, NOP56, NOTCH2, NR4A2, NRIP1, NUCLEOLIN, NUDT9,
NVL, NXN, P3H2, PAPSS2, PBX3, PDGFRL, PEG10, PFDN2, PHF10, PIEZO2, PIP, PLA2G4A, PLEKHM1, PLK2, POSTN, PPOX, PPP2R5A, PPP3CA, PRDX2, PRKAR2B, PRNP, PSMD12, PSMD2, PSMF1, PTGER4,
PTK2, PXN, PYCARD, RAB11FIP1, RALA, RARRES2, RBCK1, RBM26, RBM38, RETREG2, RFTN1, RGCC, RNF139, RPS4Y1, RRBP1, RTN2, RXRA, SCARB2, SDHA, SELENBP1, SEMA3C, SERINC1, SERTAD2, SH3YL1, SHB,
SIRPA, SLC39A8, SLC43A3, SLC6A8, SLC7A8, SNAP25, SOCS1, SST, ST3GAL1, ST6GALNAC5, STEAP3, STUB1, STX4, SUCO, SUSD4, SYBU, SYNPO, TBL2, TCTA, TENT4A, TFRC, THBS2, TIMM17A, TIMM22, TMC6,
TMEM164, TNFRSF10B, TOB1, TRIM22, TRIP6, TSPAN13, TSPYL1, UAP1, UBE2Q1, UBE3B, UCP2, USP47, WASF1, WDR26, WSB1, ZNF331, ZNF365, ZNF395
